Gene list: palbociclib_NCI-H23
Species: Homo sapiens
Database: Harmonizome dataset Tahoe Therapeutics Tahoe 100M Perturbation Atlas
Description: palbociclib perturbation in NCI-H23 cell line (Tahoe Therapeutics)
Set type: drug perturbation
Association: gene-drug perturbation associations by differential expression of gene following drug perturbation
Measurement: gene expression by RNA-seq

Increased expression (100):
MCL1, PDE4D, ITPR2, THSD4, ATXN1, HLA-B, ZCCHC7, EEF1A1, HSPA8, AGAP1, IFI6, HIVEP2, EIF4G3, PRKCE, GRAMD1B, AFF3, GOLGB1, PDE10A, PRELID2, ERRFI1, EXOC4, IMMP2L, SHANK2, INTS6, AEBP2,
BRD2, PLEC, TANC2, MDGA2, KCNMA1, PTPRN2, ERO1A, SND1, YBX3, ZSWIM6, FMNL2, CAMTA1, RERE, ZBTB20, IGF1R, SRRM2, COPA, MBD5, ATP1B3, MACF1, C6orf62, GBE1, EXOC6B, PPM1L, ADAR,
SHC1, ZFAND3, JMJD1C, HNRNPA2B1, HOMER1, KDM4B, HDAC4, ERC1, HERC4, SIK3, RABGAP1L, PITPNC1, KRT18, FOS, ATP11A, INTS3, LPP, CPNE1, VMP1, ANO6, WWOX, FNDC3B, SCD, UBE2H, PFKFB3,
MCTP1, CTTN, RBM19, RAD51B, BABAM2, CSGALNACT1, PYGL, BBS9, AKAP12, VPS13B, SLC2A3, DENND5B, EIF2AK2, DOCK5, SHB, MGAT5, RICTOR, TRIM59, ARIH1, UBN2, DCAF8, UBR4, DST, LRBA, RPS3

Decreased expression (100):
TXNRD1, TFPI2, VIM, SYNE2, TOP2A, PTMA, MKI67, SMC4, PABPC1, RRM2, CALM2, RTN4, CAPZA1, DIAPH3, CENPF, PHIP, HSPA5, DEK, KPNB1, SMCHD1, MYL12B, ZFR, NCAPD2, PTPN12, MIS18BP1,
CSE1L, SEPTIN7, PRKDC, RBM25, SMURF2, NAP1L1, MELK, ATAD2, HSPD1, NUCKS1, KLF6, SRGAP1, ASPM, NUP153, GAPDH, CBX3, XPO1, RBL1, ARL6IP1, TPX2, PFN1, KIF4A, TMSB10, TUBA1B, NUP155,
STAT1, HSP90AA1, LUC7L2, ANLN, TMPO, SGO2, HNRNPD, HELLS, RPLP1, SLC4A7, PPIG, EIF5B, CLSPN, CENPE, KIF2C, HMGA1, RAD21, NFE2L2, STMN1, MATR3, MT2A, YWHAB, SYNCRIP, KDM3A, NUSAP1,
KNTC1, WDHD1, KHDRBS1, VDAC1, DLGAP5, KNL1, CIP2A, DDX5, TPI1, ANP32E, LDHB, SRP72, RPL5, CDC27, TOPBP1, KIF18B, SINHCAF, CCDC88A, DDX46, RAI1, IMMT, KCNQ5, SLC25A36, CSDE1, NDC80
